SRF KO MOUSE GSE1948 CREEDSID GENE 1157 DOWN
Mus musculus (genes given as human orthologs), ChEA3 benchmark signatures

Content: genes that go down after a single transcription factor is knocked out, knocked down or overexpressed (GEO study)

Genes (265):
AARS1, ABCE1, ABCF1, ACTA2, ACTB, ACTG1, ACTG2, ACTR3, ADH5, AHCY, ANKRD10, APOE, ARHGDIA, ARL2BP, ATP5F1C, ATP6V0D1, BAX, BDNF, BEX4, BZW2, CACYBP, CAPN2, CASP3, CCT3, CCT4,
CD151, CD24, CDC20, CDC37, CDC42SE2, CDCA4, CDK4, CDT1, CFDP1, CHCHD10, CLNS1A, CLPP, CNBP, CNOT1, CNPY2, COG6, COPS6, COX7B, COX7C, CPNE3, CSRP2, CTPS1, DCTPP1, DDAH2, DDB1,
DDX21, DHODH, DMTN, DNAJC8, DPPA4, DPY30, DSCAML1, DSTN, DTYMK, DYNC1H1, EEF1A1, EEF2, EIF1AX, EIF3D, EIF3K, EIF4EBP1, EMC8, EMD, EXOSC7, F11R, FBXO15, FGF4, FKBP4, FKBP8, FLNB,
FN1, FNTA, GAR1, GARS1, GART, GLDC, GPN1, GPX4, GRK6, GSTA4, GSTT2, GTF2F2, H19, H2AC6, HAT1, HDGF, HINT1, HMGB2, HMGB3, HMGN1, HNRNPM, HSP90AB1, IARS1, IER2, IGF2BP1,
ITGB1, ITM2B, KRT18, KRT8, LAPTM4B, LARS1, LEFTY1, LGALS1, LIMA1, LSM4, MAD2L1, MAPK3, MARCKSL1, MARS1, MCM2, MCM5, MEST, MRPL15, MRPL18, MRPL24, MRPL40, MRPS18B, MSH2, MT1A, MT2A,
MTHFD2, MYH3, MYL12A, MYL12B, NAE1, NAP1L1, NDUFA7, NDUFB7, NEDD8, NHP2, NISCH, NOP10, NT5DC2, NUCLEOLIN, NUDT21, NUP54, NUP93, NUTF2, ORC6, OTUD4, PABPN1, PALD1, PCNA, PDHA1, PEG3,
PFDN6, PFN1, PGLS, PHB2, PHC1, PHGDH, PHLDB2, PIM1, PIM3, PKM, PLP2, PMM1, PMP22, POLR2H, PPID, PPP2R1A, PPP2R5C, PRDX1, PRDX4, PRDX6, PRMT1, PSAT1, PSMA4, PSMD7, PSPC1,
PTGES3, QDPR, RAB8A, RABAC1, RACK1, RALY, RBM3, RBPMS, RNF10, RNPS1, RPL13, RPL13A, RPL19, RPL28, RPL34, RPL36, RPL37A, RPL41, RPL5, RPL6, RPLP1, RPS10, RPS19, RPS2, RPS23,
RPS26, RPS28, RPS3, RPS6, SARS1, SDHD, SERPINH1, SET, SF3A2, SGIP1, SHKBP1, SINHCAF, SIVA1, SLC25A4, SLC29A1, SLC3A2, SLC7A5, SNRPD2, SNRPG, SNU13, SOD1, SOX11, SPRR1B, SRSF2, SSU72,
STMN1, SUGT1, SUMO3, SWI5, SYCE2, TAF10, TFDP1, TIMM23, TK1, TKT, TMEM160, TMSB10, TMSB4X, TNPO2, TPM4, TPT1, TRH, TRIM27, TRIM28, TSC22D1, TSEN34, TSPAN4, TUBA1A, TUBA1B, TUBA1C,
U2AF1, U2AF2, UBB, UBR7, UHRF1, UQCRH, USP10, UTP4, VARS1, VPS29, VPS35, WLS, XPO7, YBX1, YBX3
